Organism: Homo sapiens
Source: CM4AI KOLF21J CRISPRi Gene Perturbation Atlas, Harmonizome

Up-regulated genes (244):
ARHGAP44, GCNT3, FABP9, WDR38, C8orf89, GALR3, TMEM169, MANF, PIWIL2, R3HDML, FAM177B, MGAM2, GNL3L, NCMAP, CIMAP1B, DOK2, OR6M1, MYO1A, PKP1, ARID2, PDK1, ADAMTS15, SF3A1, PHACTR3, CSRP3,
AKR7A3, TRPC5OS, C6orf15, ZNF541, NRGN, OFD1, SMIM43, CTSS, TMEM121, SHOX, EFCC1, KCNAB3, KASH5, NLRP6, NTRK1, TTLL9, ASB12, MEOX1, FOXP3, BTC, GATA6, NCKAP1, PRG4, DDN, TENT5D,
TIE1, SAA1, CPA4, NHLRC1, RAB44, ACTL10, TAF7L, HSPA12A, FIGLA, RRP7A, FUT3, METTL21C, FAM221B, LCN12, CLEC4G, TPPP, BDKRB2, CYP2A6, PNMA5, CCDC154, PROZ, MRLN, FGF7, MPP2, SLC25A20,
DMBX1, OR2L2, GOLGA3, FZD5, ARID4A, AMER3, SCGN, RAVER2, SPIN3, SLC49A3, MUC1, VCX, ANKRD33, KCNA6, MR1, NUTM2F, ACSM4, TTC22, GFRAL, PLA2G4D, EXD1, CCDC198, ADCY3, KLK6, BHLHA9,
RPL3L, DVL2, KLRF1, KDM1B, SVOP, PSPN, VTCN1, SLC22A11, SHISA2, TAS2R3, FIBIN, SPAG17, CHTF8, CMTM2, ACKR4, GBA3, LRRIQ3, UBAC2, PCDHAC2, CRYBB3, RASAL3, CLEC19A, ALOX15B, LYVE1, CCL27,
CD2AP, COLEC10, BFAR, SLC46A3, ECI2, PF4V1, GOLGA6A, TMEM45B, CCDC9B, NR0B2, SMPX, TAF9, SLC10A6, GCSAML, PPARA, IL1R1, DHRS7, SNRNP40, TP63, CLEC1B, QSOX1, ACY3, SLC6A3, GRM6, ETV2,
ZFP42, NCF4, GET4, GLRA3, ADRB2, APOA1, WFDC12, FUT5, SIX2, WNT8B, CCDC89, CCL17, CLRN2, GCHFR, POSTN, OR56B1, PRAP1, DYDC1, CLCNKB, ADCY4, SLC39A14, CAMK1G, C22orf31, CISD1, SLC35G5,
PGF, UBASH3B, SLC26A1, GNAI1, ASGR2, OR2A14, RTL5, THPO, DNAH12, FAM187B, LILRB3, BORCS8, LRTM2, TNFRSF13C, SOD2, FAM228A, TSPAN16, DNAAF6, SFXN3, MYADML2, PCP4L1, LDLRAD2, SDC3, RGSL1, IZUMO1,
PCDHGB4, KLHL41, CD46, HRAS, ROPN1B, IL23R, PBOV1, RTL9, PTGS2, LRP1B, ITSN1, ABCG8, MYH6, TFAP4, SLC44A4, GOLGA8H, CHRM4, MAP6, CIST1, FREM1, HAS1, CXorf58, ITGB3, OR51A7, PENK,
GTF2A1, NGLY1, ARSF, RSPO3, ARHGEF10L, PPP2R3B, GOLGA8N, TTLL13, C1QTNF9, A1CF, MYH15, PRRX1, AKTIP, IP6K3, SLCO1B1, AVP, LRTM3, PRSS55, NYX

Silenced gene: PPIG
